Organism: Homo sapiens
Source: CM4AI KOLF21J CRISPRi Gene Perturbation Atlas, Harmonizome

Up-regulated genes (215):
SMIM31, IFITM10, C6orf136, APPL1, S100A4, C1QTNF8, CDC20B, SLC28A1, EFR3B, ZNF492, STX7, CCL25, CARNS1, GOLGA6L4, ZFYVE27, GOLGA8K, SEPHS1, LMX1A, WAS, KRR1, ASAH2, ABHD12B, TPTE, CTDSP1, PEAR1,
NUP54, NEU4, VXN, PCDHGA12, SLC49A3, NXPE4, PNLDC1, TTF2, ELOA2, C7orf57, NPAP1, SGCA, CXCL6, MAGED4, SYT5, LRRC32, LAMP3, PICALM, TEX38, CD68, NBPF20, PENK, DDX43, SULT6B1, PTPN22,
MDFIC, RAPSN, IL31RA, SLC45A2, ZFP92, OR10AG1, HMX2, NLRP3, PRG4, TUNAR, GSDMA, BEST1, RXFP1, H2BC1, ALAD, ABCA13, IL3RA, CLEC12A, EFHB, RAET1E, NLRC3, SLC25A45, GFI1B, SPINK1, FGF8,
PROP1, PNMA8B, GBA3, DNAJC9, PNLIPRP2, TKTL1, DIRAS3, OR10A2, SEC23A, SCNN1D, SYTL3, IL22RA1, TCF23, CDC5L, PIM2, HAPLN3, PCDHB9, RPS6KA5, C2CD4A, ITGA10, MPP4, TTLL10, EFCAB9, PNMA6F, TRADD,
SERPINB3, APOBEC1, CACNA2D4, PIK3CD, ZFAT, SH2D7, TAL2, FAM209A, SYNGR4, IGFBP7, SNTN, MSH3, CD19, FFAR4, POU3F4, LRRC63, CFAP99, CD22, H1-6, LMOD2, ITIH2, EXOC3L1, NBPF8, FRK, AKR1C1,
BIK, CD24, TMPRSS15, TEDC1, ASB9, IL21R, CTF1, DNAAF6, EMP1, DGCR6, FCRL5, FCAR, PRF1, RNASE6, TLCD3B, CDH17, RNASE1, GLUD2, KCNE1, CFAP53, NOXO1, FAM209B, ST6GALNAC1, C2orf80, HPX,
ZNF534, TRIM72, PYCR3, ZC2HC1B, TMEM235, B3GNT9, SMIM45, ZNF285, EDN1, CCDC185, UNC13C, NPIPA7, GYPB, ZFP41, ATP5MGL, FIBIN, GTF2A1L, IFI6, DUSP9, DUSP28, NPIPB7, DNAAF8, DDX53, PLEK2, CA1,
HES2, RANBP3L, CARD14, RAD9B, C10orf90, CHRND, BAHD1, H3C3, LIME1, CLDN24, GABRA4, MYF5, THSD8, CNFN, LENEP, C1QTNF9B, GCOM1, ARGFX, SFTPB, IP6K3, HCST, SPINK2, DMC1, TREML2, PTGDS,
NEK7, TEKT5, LAMB3, MC1R, PARVG, EBF2, VPREB3, HLA-G, IL11, H4C14, MDFIC2, CTNNA3, PKD2L1, NOTCH2NLB, GTF2A1

Silenced gene: SERPINE1
